Organism: Homo sapiens
Source: Harmonizome dataset LINCS L1000 CMAP Signatures of Differentially Expressed Genes for Small Molecules
Set type: small molecule perturbation
Association: gene-small molecule associations by differential expression of gene following small molecule perturbation
Measurement: gene expression by L1000 assay

Increased expression (10):
1060P11.3 COL9A3 DDIT4 GALNT12 HMOX1 KCNJ2 LGR5 PLAGL1 SERINC5 VLDLR

Decreased expression (2):
C6orf62, HOXA10

Set: BRD-K39829853_-666_PC3_6.0_h_10.0_um
